CPC006 LOVO 6H-chemistry 2804-10.0
Homo sapiens, Enrichr library LINCS L1000 Chem Pert

Set type: genes differentially expressed after treatment with a drug or compound
Resource: https://clue.io/

Up-regulated or higher (170):
CDV3, ABCA1, HSPH1, REEP4, EIF4B, ATP6V1E1, TMCO1, CASKIN2, ITGA4, ELAVL1, ASPN, ERLIN1, CTF1, CCDC144A, RETREG2, FN1, FSCN1, CTBP1, EAF2, CLN3, BNC2, AQP8, AKR1A1, ANKRD10, HCFC2,
VWA7, FBL, C11orf71, CASP6, ADH5, DNTTIP2, ADGRE5, P4HA2, BTD, APBA1, LRRC14, HLTF, HOMER2, DNAH9, ARHGEF3, UBQLN2, CRYGC, REEP5, TERF2IP, PKLR, HDC, NUSAP1, CD44, C5, CCND2,
AAK1, CALM3, NOLC1, PSMD9, ATG9A, CLU, BOP1, HEMK1, EP300, CXCR3, MYLK, ALDOB, HSP90B1, ARG2, CRYGA, KBTBD2, IGHM, GPR22, PPARG, PNMA2, PPP2R5B, STX1A, IFNA2, CEP68, FOSL2,
AKIRIN2-AS1, MAGEB2, PRKAG2, EPOR, DKK3, AMZ2, DICER1, BRD3OS, CD81, POLD4, DNAI2, CD84, AQP1, JPT2, BBX, TCERG1, AOX1, APOE, DDX28, PTK2B, P2RY13, AP2S1, XPNPEP2, EI24, CLDN7,
B3GALT1, ETV2, CDH15, MOG, COQ8A, DNAI7, FBXL12, HIGD2A, CDHR1, MELK, STXBP2, PLS1, CCL25, CNOT6, EPS8L1, HSPG2, HLF, CFH, MVB12B, ENSA, MIA2, HNF4G, SH3BP5, CYP2D6, ATP5F1D,
INTS3, CCDC59, PPP6C, ERGIC3, LYRM1, BAP1, ODR4, CETN1, KRAS, DSG2, REX1BD, NQO2, PKP3, ETHE1, HSD17B11, GRWD1, TMEM97, BCAT2, EDEM3, CPNE6, ATP1A1, DDX18, CREB3L1, DERA, HEBP1,
ANKRD12, GK2, COPZ2, CENPI, SMC1A, APEH, LOXL3, APPBP2, ASRGL1, UBE2C, REG1CP, COL1A1, ASB4, SFI1, ATP2A3, PHKB, PHGDH, SOX11, COL4A3, ZWILCH

Down-regulated or lower (85):
- ITCH (itchy E3 ubiquitin protein ligase)
- ZZZ3 (zinc finger ZZ-type containing 3)
- DCTN1 (dynactin subunit 1)
- KCNJ12 (potassium inwardly rectifying channel subfamily J member 12)
- ZRSR2 (zinc finger CCCH-type, RNA binding motif and serine/arginine rich 2)
- CHIC2 (cysteine rich hydrophobic domain 2)
- ZNRF4 (zinc and ring finger 4)
- LHCGR (luteinizing hormone/choriogonadotropin receptor)
- NIBAN1 (niban apoptosis regulator 1)
- CD80 (CD80 molecule)
- ADAP1 (ArfGAP with dual PH domains 1)
- CRYZ (crystallin zeta)
- RNPS1 (RNA binding protein with serine rich domain 1)
- RBM6 (RNA binding motif protein 6)
- GPAA1 (glycosylphosphatidylinositol anchor attachment 1)
- CRX (cone-rod homeobox)
- DCAF6 (DDB1 and CUL4 associated factor 6)
- ZNHIT1 (zinc finger HIT-type containing 1)
- TANC2 (tetratricopeptide repeat, ankyrin repeat and coiled-coil containing 2)
- ZSCAN16 (zinc finger and SCAN domain containing 16)
- IARS2 (isoleucyl-tRNA synthetase 2, mitochondrial)
- CLIC1 (CLIC family member 1)
- KCND3 (potassium voltage-gated channel subfamily D member 3)
- CCNC (cyclin C)
- GNB1L (G protein subunit beta 1 like)
- TALDO1 (transaldolase 1)
- GNL3L (G protein nucleolar 3 like)
- H2BC8 (H2B clustered histone 8)
- NUBP2 (NUBP iron-sulfur cluster assembly factor 2, cytosolic)
- CADM4 (cell adhesion molecule 4)
- WSB1 (WD repeat and SOCS box containing 1)
- ASCL1 (achaete-scute family bHLH transcription factor 1)
- CD164 (CD164 molecule)
- EYA2 (EYA transcriptional coactivator and phosphatase 2)
- PIK3R4 (phosphoinositide-3-kinase regulatory subunit 4)
- IL22RA1 (interleukin 22 receptor subunit alpha 1)
- MMP2 (matrix metallopeptidase 2)
- ZSCAN12 (zinc finger and SCAN domain containing 12)
- SRCAP (Snf2 related CREBBP activator protein)
- COPB2 (coat protein complex I subunit beta 2)
- ZP2 (zona pellucida glycoprotein 2)
- POLR1HASP (POLR1H antisense, pseudogene)
- KAZALD1 (Kazal type serine peptidase inhibitor domain 1)
- FGF14 (fibroblast growth factor 14)
- ZPBP (zona pellucida binding protein)
- STAT5B (signal transducer and activator of transcription 5B)
- DPYSL4 (dihydropyrimidinase like 4)
- ACOT7 (acyl-CoA thioesterase 7)
- DNAJB1 (DnaJ heat shock protein family (Hsp40) member B1)
- CALM3 (calmodulin 3)
- PCM1 (pericentriolar material 1)
- LIG3 (DNA ligase 3)
- APRT (adenine phosphoribosyltransferase)
- ZNF84 (zinc finger protein 84)
- ZZEF1 (zinc finger ZZ-type and EF-hand domain containing 1)
- KCTD14 (potassium channel tetramerization domain containing 14)
- EBP (EBP cholestenol delta-isomerase)
- TRPM3 (transient receptor potential cation channel subfamily M member 3)
- ZNF93 (zinc finger protein 93)
- C11orf58 (chromosome 11 open reading frame 58)
- HBS1L (HBS1 like translational GTPase)
- BBS7 (Bardet-Biedl syndrome 7)
- TJP1 (tight junction protein 1)
- ZNF839 (zinc finger protein 839)
- CCNH (cyclin H)
- CHML (CHM like Rab escort protein)
- MRPL19 (mitochondrial ribosomal protein L19)
- IFT81 (intraflagellar transport 81)
- RPL39L (ribosomal protein L39 like)
- ALMS1 (ALMS1 centrosome and basal body associated protein)
- ZYX (zyxin)
- SMNDC1 (survival motor neuron domain containing 1)
- PIN1P1 (peptidylprolyl cis/trans isomerase, NIMA-interacting 1 pseudogene 1)
- PTK2 (protein tyrosine kinase 2)
- TBC1D31 (TBC1 domain family member 31)
- IREB2 (iron responsive element binding protein 2)
- AFM (afamin)
- ITGA8 (integrin subunit alpha 8)
- IGHM (immunoglobulin heavy constant mu)
- CUL4B (cullin 4B)
- PSMD10 (proteasome 26S subunit, non-ATPase 10)
- ADO (2-aminoethanethiol dioxygenase)
- BCKDHB (branched chain keto acid dehydrogenase E1 subunit beta)
- NRSN2 (neurensin 2)
- NR4A3 (nuclear receptor subfamily 4 group A member 3)
